Gene list: Glycyrrhizic acid_PANC-1
Species: Homo sapiens
Database: Harmonizome dataset Tahoe Therapeutics Tahoe 100M Perturbation Atlas
Description: Glycyrrhizic acid perturbation in PANC-1 cell line (Tahoe Therapeutics)
Set type: drug perturbation
Association: gene-drug perturbation associations by differential expression of gene following drug perturbation
Measurement: gene expression by RNA-seq

Increased expression (100):
- KCNMA1 (potassium calcium-activated channel subfamily M alpha 1)
- EEF1G (eukaryotic translation elongation factor 1 gamma)
- VCL (vinculin)
- ACTG1 (actin gamma 1)
- THSD4 (thrombospondin type 1 domain containing 4)
- PHLDA1 (pleckstrin homology like domain family A member 1)
- AKT2 (AKT serine/threonine kinase 2)
- ZFP36 (ZFP36 zinc finger CCCH-type)
- TRIO (trio Rho guanine nucleotide exchange factor)
- EGFR (epidermal growth factor receptor)
- HSPG2 (heparan sulfate proteoglycan 2)
- PLEKHG2 (pleckstrin homology and RhoGEF domain containing G2)
- ACTN4 (actinin alpha 4)
- SLC35F3 (solute carrier family 35 member F3)
- EGR1 (early growth response 1)
- L1CAM (L1 cell adhesion molecule)
- FOSL1 (FOS like 1, AP-1 transcription factor subunit)
- SFTPA2 (surfactant protein A2)
- MYH9 (myosin heavy chain 9)
- SEPTIN9 (septin 9)
- PKM (pyruvate kinase M1/2)
- FLNA (filamin A)
- EEF2 (eukaryotic translation elongation factor 2)
- DST (dystonin)
- PGK1 (phosphoglycerate kinase 1)
- NPAS2 (neuronal PAS domain protein 2)
- EEPD1 (endonuclease/exonuclease/phosphatase family domain containing 1)
- NUP98 (nucleoporin 98 and 96 precursor)
- GAPDH (glyceraldehyde-3-phosphate dehydrogenase)
- SERPINE1 (serpin family E member 1)
- P4HB (prolyl 4-hydroxylase subunit beta)
- MT2A (metallothionein 2A)
- SRRM2 (serine/arginine repetitive matrix 2)
- HMGA1 (high mobility group AT-hook 1)
- MSN (moesin)
- HMGA2 (high mobility group AT-hook 2)
- ASAP2 (ArfGAP with SH3 domain, ankyrin repeat and PH domain 2)
- TGFBI (transforming growth factor beta induced)
- MYADM (myeloid associated differentiation marker)
- NCOR2 (nuclear receptor corepressor 2)
- IMMP2L (inner mitochondrial membrane peptidase subunit 2)
- AGAP1 (ArfGAP with GTPase domain, ankyrin repeat and PH domain 1)
- WNK1 (WNK lysine deficient protein kinase 1)
- GANAB (glucosidase II alpha subunit)
- ARID1A (AT-rich interaction domain 1A)
- MCL1 (MCL1 apoptosis regulator, BCL2 family member)
- APLP2 (amyloid beta precursor like protein 2)
- TM9SF4 (transmembrane 9 superfamily member 4)
- CCNL1 (cyclin L1)
- TM4SF1 (transmembrane 4 L six family member 1)
- SAMD4B (sterile alpha motif domain containing 4B)
- ERGIC1 (endoplasmic reticulum-golgi intermediate compartment 1)
- CDK19 (cyclin dependent kinase 19)
- SAMD4A (sterile alpha motif domain containing 4A)
- PTK2 (protein tyrosine kinase 2)
- SDK1 (sidekick cell adhesion molecule 1)
- UBAP2 (ubiquitin associated protein 2)
- CMIP (c-Maf inducing protein)
- LDHA (lactate dehydrogenase A)
- PDIA3 (protein disulfide isomerase family A member 3)
- CD68 (CD68 molecule)
- NHSL1 (NHS like 1)
- NAV2 (neuron navigator 2)
- BRD2 (bromodomain containing 2)
- TNS3 (tensin 3)
- ITGA3 (integrin subunit alpha 3)
- PXDN (peroxidasin)
- SUPT5H (SPT5 homolog, DSIF elongation factor subunit)
- LENG8 (leukocyte receptor cluster member 8)
- ATXN1 (ataxin 1)
- ITPR3 (inositol 1,4,5-trisphosphate receptor type 3)
- RNF220 (ring finger protein 220)
- NUFIP2 (nuclear FMR1 interacting protein 2)
- RAD51B (RAD51 paralog B)
- SFPQ (splicing factor proline and glutamine rich)
- POTEF (POTE ankyrin domain family member F)
- AKAP13 (A-kinase anchoring protein 13)
- KCNQ5 (potassium voltage-gated channel subfamily Q member 5)
- BNIP3 (BCL2 interacting protein 3)
- SLC38A2 (solute carrier family 38 member 2)
- RAB7A (RAB7A, member RAS oncogene family)
- GOLT1A (golgi transport 1A)
- PPP3CA (protein phosphatase 3 catalytic subunit alpha)
- WDR27 (WD repeat domain 27)
- FNDC3B (fibronectin type III domain containing 3B)
- EIF4G2 (eukaryotic translation initiation factor 4 gamma 2)
- DDAH1 (dimethylarginine dimethylaminohydrolase 1)
- IGF2BP2 (insulin like growth factor 2 mRNA binding protein 2)
- UAP1 (UDP-N-acetylglucosamine pyrophosphorylase 1)
- ARID1B (AT-rich interaction domain 1B)
- RPS2 (ribosomal protein S2)
- MACF1 (microtubule actin crosslinking factor 1)
- EXT1 (exostosin glycosyltransferase 1)
- YARS1 (tyrosyl-tRNA synthetase 1)
- LPP (LIM domain containing preferred translocation partner in lipoma)
- UBR4 (ubiquitin protein ligase E3 component n-recognin 4)
- EXOC4 (exocyst complex component 4)
- SPRED2 (sprouty related EVH1 domain containing 2)
- SLCO4A1 (solute carrier organic anion transporter family member 4A1)
- NFE2L1 (NFE2 like bZIP transcription factor 1)

Decreased expression (100):
- VIM (vimentin)
- PTMA (prothymosin alpha)
- TMSB10 (thymosin beta 10)
- HSP90AB1 (heat shock protein 90 alpha family class B member 1)
- AHNAK (AHNAK nucleoprotein)
- FBL (fibrillarin rRNA 2'-O-methyltransferase)
- ARL6IP1 (ARL6 interacting reticulophagy regulator 1)
- FTL (ferritin light chain)
- HSPA5 (heat shock protein family A (Hsp70) member 5)
- CANX (calnexin)
- YBX1 (Y-box binding protein 1)
- AKAP12 (A-kinase anchoring protein 12)
- HSP90B1 (heat shock protein 90 beta family member 1)
- NPM1 (nucleophosmin 1)
- NAP1L1 (nucleosome assembly protein 1 like 1)
- TXNRD1 (thioredoxin reductase 1)
- CALM2 (calmodulin 2)
- OGA (O-GlcNAcase)
- RPS16 (ribosomal protein S16)
- RPS24 (ribosomal protein S24)
- BIRC2 (baculoviral IAP repeat containing 2)
- RPS5 (ribosomal protein S5)
- RPS3 (ribosomal protein S3)
- P4HA1 (prolyl 4-hydroxylase subunit alpha 1)
- NUCKS1 (nuclear casein kinase and cyclin dependent kinase substrate 1)
- TPT1 (tumor protein, translationally-controlled 1)
- ANXA2 (annexin A2)
- S100A10 (S100 calcium binding protein A10)
- PSMC4 (proteasome 26S subunit, ATPase 4)
- KDM3A (lysine demethylase 3A)
- TMEM123 (transmembrane protein 123)
- RSL1D1 (ribosomal L1 domain containing 1)
- ARID4B (AT-rich interaction domain 4B)
- SPAG9 (sperm associated antigen 9)
- MORF4L2 (mortality factor 4 like 2)
- YWHAZ (tyrosine 3-monooxygenase/tryptophan 5-monooxygenase activation protein zeta)
- SF3B2 (splicing factor 3b subunit 2)
- ITGB1 (integrin subunit beta 1)
- RPS12 (ribosomal protein S12)
- SNX14 (sorting nexin 14)
- PTP4A2 (protein tyrosine phosphatase 4A2)
- KMT2A (lysine methyltransferase 2A)
- GOLGA4 (golgin A4)
- TAX1BP1 (Tax1 binding protein 1)
- HSPD1 (heat shock protein family D (Hsp60) member 1)
- COXFA4L3 (cytochrome c oxidase associated subunit FA4L3)
- ANLN (anillin, actin binding protein)
- GARS1 (glycyl-tRNA synthetase 1)
- KTN1 (kinectin 1)
- SEPTIN7 (septin 7)
- CD44 (CD44 molecule (IN blood group))
- PLOD2 (procollagen-lysine,2-oxoglutarate 5-dioxygenase 2)
- RPL31 (ribosomal protein L31)
- IER3 (immediate early response 3)
- DDIT4 (DNA damage inducible transcript 4)
- MED29 (mediator complex subunit 29)
- ERO1A (endoplasmic reticulum oxidoreductase 1 alpha)
- MATR3 (matrin 3)
- KPNB1 (karyopherin subunit beta 1)
- RPLP0 (ribosomal protein lateral stalk subunit P0)
- MAP3K2 (mitogen-activated protein kinase kinase kinase 2)
- USP3 (ubiquitin specific peptidase 3)
- RPLP1 (ribosomal protein lateral stalk subunit P1)
- WDR45B (WD repeat domain 45B)
- CALM1 (calmodulin 1)
- PTGES3 (prostaglandin E synthase 3)
- TOP2A (DNA topoisomerase II alpha)
- RLF (RLF zinc finger)
- NAMPT (nicotinamide phosphoribosyltransferase)
- NFE2L2 (NFE2 like bZIP transcription factor 2)
- RPL12 (ribosomal protein L12)
- NPR2 (natriuretic peptide receptor 2)
- NIPBL (NIPBL cohesin loading factor)
- HNRNPH1 (heterogeneous nuclear ribonucleoprotein H1)
- RBM39 (RNA binding motif protein 39)
- RPS17 (ribosomal protein S17)
- NPEPPS (aminopeptidase puromycin sensitive)
- TRA2A (transformer 2 alpha homolog)
- TAF1D (TATA-box binding protein associated factor, RNA polymerase I subunit D)
- UBC (ubiquitin C)
- TMSB4X (thymosin beta 4 X-linked)
- PDIA6 (protein disulfide isomerase family A member 6)
- RPS25 (ribosomal protein S25)
- RAD21 (RAD21 cohesin complex component)
- NIPSNAP2 (nipsnap homolog 2)
- PRKDC (protein kinase, DNA-activated, catalytic subunit)
- DLG1 (discs large MAGUK scaffold protein 1)
- CENPF (centromere protein F)
- ACSL4 (acyl-CoA synthetase long chain family member 4)
- EIF1 (eukaryotic translation initiation factor 1)
- NOP58 (NOP58 ribonucleoprotein)
- TPX2 (TPX2 microtubule nucleation factor)
- PERP (p53 apoptosis effector related to PMP22)
- RPS8 (ribosomal protein S8)
- RPS27A (ribosomal protein S27a)
- IPO7 (importin 7)
- PNRC1 (proline rich nuclear receptor coactivator 1)
- UBR5 (ubiquitin protein ligase E3 component n-recognin 5)
- ZNF292 (zinc finger protein 292)
- H1-0 (H1.0 linker histone)
